BRD-K16604360_R(-)-2,10,11-TRIHYDROXY-N-PROPYL-NORAPORPHINE_HCC515_6.0_h_10.0_um
Homo sapiens, Harmonizome dataset LINCS L1000 CMAP Signatures of Differentially Expressed Genes for Small Molecules

Set type: small molecule perturbation
Association: gene-small molecule associations by differential expression of gene following small molecule perturbation
Measurement: gene expression by L1000 assay

Increased expression (32):
ZNF589, APOC1, VAMP1, NID2, MMP12, RGS1, CXCL14, ZFP36L1, SLC2A1, ASPN, NXN, HOXC10, TMSB15A, PXDN, HMGB2, IDO1, CXCR4, CHST15, PSMB9, 1060P11.3, TFAP2A, IGFBP7, SPON2, PLBD1, FRY,
CDH1, GRAMD4, LAMP5, JAG1, MN1, GPX3, TNS3

Decreased expression (76):
ABLIM1, ACTR2, AKR1B10, ARHGDIA, ATP6V1A, BEX3, BZW1, C6orf62, CAPRIN1, CCND1, CCT2, CD24, CD59, CDC42SE1, CFD, CFH, CRK, CXCL8, CYP51A1, DHX9, DNAJB2, EGFR, EIF2S3, EIF4G1, EIF5,
ENO1, EZR, FOLR1, G3BP1, GFUS, GLUL, HACD3, HSP90AA1, HSPD1, IGFBP2, ILF3, IQGAP1, ITGA6, LAMP1, MARCKS, MCL1, MT1F, MT1G, MT1H, MT1HL1, MT1X, MUC1, MYL9, NDRG2, PDLIM5,
PRKACB, PRKAR1A, RAB2A, S100A2, SCD, SEPTIN2, SET, SHC1, SLPI, SON, SOX4, SPTBN1, SRSF6, TAGLN2, TENT5A, TFF1, TGFBR2, TMBIM6, TMED2, TNFAIP2, TWF1, UBE2E3, VCAN, WDR1, YWHAB,
YWHAE
